Organism: Homo sapiens
Source: Enrichr library Sciplex Drug Perturbation Signatures 2025
Set type: genes differentially expressed after treatment with a drug or compound
Resource: https://jaspar.elixir.no/

Up-regulated or higher (500):
ABCA3, ABHD2, ABL1, ACER3, ACOT7, ACTG1, ACTR2, ACTR3, ACVR1, ADCY7, ADGRB3, ADNP, AEBP2, AFF1, AGAP1, AGO3, AHCTF1, AHCYL1, AKAP1, AKAP9, ALG8, AMBRA1, AMMECR1, ANAPC16, ANO6,
AP1S2, ARHGAP11B, ARHGAP18, ARHGAP21, ARHGAP35, ARHGAP6, ARHGDIA, ARID1A, ASPH, ASXL2, ATP11C, ATP1B3, ATP5F1A, ATP6V0B, ATP9B, ATXN7L1, AVL9, B3GNT5, B4GALT5, BACH2, BAZ2B, BCR, BICD1, BIRC6, BRAF,
BRIP1, BUB1, CCDC32, CCDC6, CCDC91, CCNY, CD47, CD55, CD58, CDC42BPB, CDH12, CDK13, CDK19, CDK5RAP2, CDKAL1, CEP350, CEP85L, CEPT1, CFAP44, CHD4, CHD9, CHKA, CHML, CISD1, CLCN3,
CLIP1, CLIP2, CMC4, CNOT4, CNTNAP2, COLGALT1, COMMD10, CREB3L2, CREB5, CREBBP, CSNK1D, CSRNP1, CTPS2, CTTN, CUL2, CUX1, CYRIB, DCBLD2, DCLRE1C, DDX52, DESI2, DGCR8, DLG1, DLG5, DMWD,
DMXL2, DNAJC1, DNAJC17, DNAJC6, DOCK6, DSCAM, DYNC2I1, E2F3, EHMT1, EIF3E, EIF5AL1, EIPR1, ELF2, ELF4, EPS15, ERC1, ETV1, EXOC4, EXOC6, EZR, FAF1, FAM135A, FAM13A, FAM171A1, FAM178B,
FAM222B, FARSA, FBXO42, FER, FNBP4, FNDC3B, FOXM1, FRYL, FUCA2, FYB1, GATAD2A, GDNF, GK5, GKAP1, GLMN, GNAI3, GNPDA1, GOLGA1, GOLGA2, GOLIM4, GOLM2, GPALPP1, GPHN, GPN3, GSE1,
GTF2F2, GTF3C1, GTSF1, GXYLT2, HACD3, HAUS8, HDAC8, HDLBP, HEPH, HERC4, HIC2, HIP1, HMGB1, HNRNPA2B1, HP1BP3, HS2ST1, HSDL2, HSPB1, HUWE1, HYCC2, IARS1, IDE, IFT140, IGF2BP3, INPP5B,
INSIG1, IQGAP1, ITGA5, ITSN2, JARID2, JPT1, KANSL1, KATNBL1, KCNQ5, KDM1A, KDM2A, KDM6B, KEAP1, KIAA0232, KIAA0319L, KIF13A, KLF9, KLHDC4, KLHL24, KMT2C, KMT2D, KMT2E, KRIT1, LARP4B, LASP1,
LIN52, LMBR1, LMNA, LPCAT3, LRBA, LRP10, LRRC4B, LUC7L, MANBA, MAP2K5, MAP4, MAP4K5, MAPK6, MARCHF3, MARCHF6, MAST2, MCF2L2, MCU, MED12, METTL8, MFGE8, MGA, MICAL3, MICU1, MICU2,
MITF, MKNK2, MLLT10, MNAT1, MOB1B, MPHOSPH10, MPZL1, MRPS21, MSI2, MTBP, MTCL2, MUSK, MYCBP2, MYO16, MYO18B, MYO9A, MZF1, N4BP2, NAA15, NAA35, NALF1, NARS1, NARS2, NCAM2, NCAPG,
NCOA1, NCOA2, NCOA7, NCOR1, NDC80, NDRG1, NDRG3, NELFCD, NF1, NFIA, NGLY1, NMRAL1, NOL10, NOP58, NOSTRIN, NPLOC4, NSD2, NSD3, NSMCE2, NSRP1, NT5C3A, NT5DC1, NUDCD1, OGDH, OLA1,
OSBPL3, OSBPL8, OTUD7B, OXSR1, P4HA1, PACS1, PARD3B, PCF11, PCMT1, PCSK6, PDE3B, PDE8A, PDLIM1, PDPK1, PDSS2, PELI1, PFKFB4, PFKP, PFN1, PGK1, PHC3, PHF14, PHF21A, PICALM, PIEZO1,
PIK3CB, PIP4K2A, PKNOX1, PMM2, POGZ, POLK, POM121, POU2F1, PPARA, PPARD, PPIB, PPM1D, PPP1CA, PPP1R12A, PPP1R21, PPP2R5E, PPP6R2, PRKACB, PRKCA, PRKCB, PRKCI, PRKCSH, PRKDC, PROC, PRR14L,
PSME4, PTAR1, PTGES2, PTH2R, PTPN1, PTPRA, PTPRJ, PUM1, QKI, R3HDM2, RAB11FIP1, RAB27A, RAB3GAP1, RAB3GAP2, RABEP1, RABGAP1L, RALA, RAP1A, RAPGEF1, RAPGEF2, RBCK1, RBFOX2, RBM39, RC3H2, RCC1L,
RCOR1, RDH10, RESF1, REV1, RFWD3, RHOQ, RIC1, RILPL1, RNF130, RNF19A, RNF213, RNF217, ROBO2, ROCK2, RPAP3, RPL11, RPN2, RPRD1A, RPRD1B, RREB1, RRM1, RSRC1, RUNX1, SAMD4A, SCMH1,
SEC24D, SELENBP1, SEPTIN6, SESN2, SIAH2, SKA2, SLC11A2, SLC17A5, SLC25A17, SLC25A23, SLC25A3, SLC25A37, SLC27A2, SLC30A5, SLC35F5, SLC9A8, SLCO2B1, SMARCC1, SMG6, SNRNP200, SNX13, SNX6, SNX8, SORBS1, SORCS1,
SOS2, SOX6, SP100, SPIRE1, SQSTM1, SSX3, STAT3, STAT5B, STEAP1B, STK38, STK40, STXBP1, SUPT20H, SUSD6, TANC2, TANK, TAOK1, TARS3, TCOF1, TEAD4, TEX15, TFR2, TFRC, THRAP3, TLK1,
TMCC1, TMCO1, TMEM131, TMEM135, TMEM165, TMEM230, TMEM263, TMEM38B, TMOD1, TMOD3, TNFAIP8, TNIK, TNRC18, TNRC6A, TNRC6C, TONSL, TOP2B, TP53BP2, TRAF3, TRIM24, TRIM33, TRNT1, TRRAP, TTC28, TUT4,
TWSG1, UBE2B, UBE2D3, UBE2H, UBE2J1, UBE3C, UBR3, UGGT2, UNK, UPF2, UQCC1, UQCRH, URB1, USO1, USP14, USP25, USP34, USP49, USP6NL, UTRN, UVRAG, UXT, VAMP2, VKORC1L1, VPS13D,
VPS53, VTA1, WASF2, WDFY3, WDR13, WDR70, WDR82, XPO5, XPO6, XPR1, XRCC2, YBX3, YEATS2, YIPF4, ZC3H14, ZC3H6, ZC3HAV1, ZCCHC10, ZFAND6, ZFPM2, ZFYVE26, ZNF292, ZNF445, ZNF451, ZNF804A

Down-regulated or lower (500):
ABCC1, ACACA, ACBD3, ACOD1, ACSL4, ACTN4, ADAMTS3, ADARB1, ADD3, ADGRE2, ADGRE5, ADGRV1, ADSS2, AFF4, AFTPH, AGFG1, AGO2, AGO4, AHNAK, AIG1, AKAP11, ALDH1A2, ALS2, ANAPC5, ANK3,
ANKRD13C, ANKRD28, ANP32A, ANP32B, AOPEP, AP3B1, ARB2A, ARFGAP3, ARHGAP11A, ARHGAP12, ARHGAP25, ARHGEF12, ARIH1, ARL15, ARMC8, ARTN, ASCC2, ASF1B, ASH1L, ASPM, ATAD2B, ATE1, ATP13A3, ATP1A4, ATP2A3,
ATP6V0A2, BAZ1B, BCL2L1, BCORL1, BPTF, BRWD1, BTF3L4, CAB39, CADM2, CALN1, CALR, CANX, CAPNS1, CARD8, CATSPERB, CAVIN1, CBFA2T3, CBL, CBX5, CCAR1, CCDC137, CCDC57, CCND3, CCNI, CCNT1,
CD46, CD63, CDC14A, CDC16, CDC27, CDC42BPA, CDC45, CDK17, CEBPZ, CELF1, CELF2, CENPF, CEP192, CEP57, CEP57L1, CEP85, CERS6, CERT1, CFAP161, CFAP299, CFAP70, CHCHD3, CLTC, CNKSR3, CNOT6,
COLGALT2, COMT, COX6A1, CPAP, CPED1, CSDE1, CTBP2, CTPS1, CUL1, CYFIP1, DCAF6, DCAF7, DCP1A, DDI2, DDX6, DFFA, DGCR2, DHDDS, DHX9, DIAPH1, DIP2B, DMD, DNA2, DNPEP, DOCK11,
DPP8, DST, DSTYK, ECHDC1, EIF1, EIF2B3, EIF3I, EIF3J, EIF4G1, EIF4G2, ELOVL6, ELP6, ESYT1, ESYT2, ETF1, ETV6, EYA3, EZH2, F2RL3, FAM117A, FAM120A, FAM193A, FBXL20, FBXO11, FBXW7,
FCHO2, FGF13, FKBP14, FNIP2, FOXP1, G3BP2, GABRG3, GALK2, GALNT5, GALNTL6, GAPDH, GCFC2, GFOD1, GGA2, GLUL, GNA12, GNB1, GNGT1, GOLGB1, GPATCH8, GPR107, GSPT1, GSR, GSTCD, GSTP1,
GTF2H3, H2AC6, HARS1, HBG2, HECTD4, HLCS, HMGCR, HNRNPC, HNRNPR, HNRNPU, HSP90AA1, HSPD1, IGF2BP1, ILRUN, IMMT, INO80, INTS6, IPO7, ITFG1, ITGB1, ITPRIP, KAT6A, KDM5C, KHDRBS1, KIAA0586,
KIDINS220, KIF18A, KIF20B, KIF2A, KIFAP3, KMT2A, KPNA4, KREMEN1, KRT8, KYAT3, LARS2, LATS1, LDHA, LDLR, LEPROT, LIMS1, LIN9, LNX1, LOC112694756, LONP2, LRPPRC, LSG1, LYAR, LYN, MACF1,
MAGI3, MAGT1, MAN1A1, MAP1B, MAP3K14, MAP4K4, MAPK1, MBD4, MBD5, MBNL1, MBTPS1, MCM9, MDH2, MED13L, MELK, MIA3, MIB1, MKI67, MORC3, MRPL13, MRPS18B, MRPS27, MSH3, MTCL1, MTHFD1L,
MYADM, MYLIP, MYO19, MYO1D, NASP, NAT10, NCAPG2, NCEH1, NCKAP1, NCOR2, NCR3LG1, NDUFAB1, NDUFAF2, NEDD4, NFATC3, NIBAN1, NIPAL3, NMT1, NMU, NOL8, NPAT, NR6A1, NUCB1, NUCKS1, NUDT3,
NUP107, NUP153, NUP160, NUP58, NUP98, OGFOD1, OSBP, P3H1, P4HB, PA2G4, PABPC1, PABPC4, PAFAH1B1, PALB2, PARD3, PCM1, PCMTD1, PDCD6IP, PDE11A, PDE7A, PDXDC1, PEX14, PEX6, PFDN2, PHACTR4,
PHB2, PHF20, PIAS2, PIBF1, PKM, PLCD1, PLCL1, POLE2, POLR3A, POLR3B, POM121C, PPA2, PPARGC1B, PPIP5K2, PPM1F, PPME1, PPP2R5C, PPP3CC, PPP4R1, PPP6R1, PPP6R3, PRAME, PRDX1, PRKAR2A, PRKAR2B,
PTPN7, PUM3, RAB10, RABL6, RACK1, RANBP9, RARS1, RASSF3, RBBP6, RBM28, RC3H1, RELN, RETREG3, REV3L, RHBDD1, RHOA, RHOBTB3, RNF114, RNF138, RNF24, RNGTT, RPL15, RPL18, RPL19, RPL22,
RPL23, RPL27A, RPL28, RPL32, RPL37, RPL7A, RPLP0, RPLP2, RPS23, RRAS2, RRM2, RRP1B, RSPRY1, RTN4, RUFY1, SBNO1, SCAF8, SCAPER, SCARB1, SCFD2, SCN9A, SCYL2, SDF4, SEC11A, SEMA4B,
SENP5, SEPTIN11, SERBP1, SERF2, SET, SF3B3, SFPQ, SFXN1, SFXN5, SH2B3, SH3GL1, SHPRH, SINHCAF, SLC1A5, SLC20A1, SLC25A1, SLC25A21, SLC25A42, SLC2A1, SLC2A3, SLC31A1, SLC39A11, SLC39A9, SLC6A6, SLF2,
SLMAP, SLTM, SMIM44, SMIM7, SMYD3, SNAP29, SNX14, SNX29, SNX9, SOS1, SPECC1, SPRED1, SPTBN1, SRBD1, SRPK1, SRRM2, SSBP3, SSR1, STAT5A, STAU1, STRBP, STXBP5, SUSD1, SYNGAP1, SYNGR2,
SYNJ1, TAF1, TAF1D, TBC1D14, TBC1D20, TBC1D22A, TBC1D5, TCAIM, TCF12, TEAD1, TFCP2, TFDP2, THADA, TM9SF2, TMBIM6, TMC6, TMEM33, TNKS, TNPO3, TOP2A, TPI1, TPM4, TPP2, TRAPPC10, TRIM27,
TRIM56, TSLIG1, TTC17, TTC7B, TTLL10, TXNIP, TXNL1, UBE2L3, UBE2R2, UBE2Z, UBN2, UBR1, UBR4, UIMC1, USP15, USP24, USP33, USP39, USP48, VCL, VEGFB, VIM, VPS36, VRK2, VWA8,
VWDE, WAC, WDR26, WRN, WTAP, WWOX, XPO7, XRCC4, YES1, YWHAB, ZC3H4, ZDHHC20, ZEB2, ZFPM1, ZKSCAN1, ZMYND8, ZNF175, ZNF276, ZNF280B, ZNF3, ZNF367, ZNF611, ZNF627, ZNRF3, ZYX

Gene set: K562 AZD1480 1ΜM 24H
